Set: BRD-K91145395_-666_A375_6.0_h_10.0_um
Species: Homo sapiens
Database: Harmonizome dataset LINCS L1000 CMAP Signatures of Differentially Expressed Genes for Small Molecules
Set type: small molecule perturbation
Association: gene-small molecule associations by differential expression of gene following small molecule perturbation
Measurement: gene expression by L1000 assay

Increased expression (145):
- 1060P11.3
- ACKR3 (atypical chemokine receptor 3)
- AMIGO2 (adhesion molecule with Ig like domain 2)
- AMPD3 (adenosine monophosphate deaminase 3)
- ANO1 (anoctamin 1)
- AQP1 (aquaporin 1 (Colton blood group))
- ATF3 (activating transcription factor 3)
- ATP2B1 (ATPase plasma membrane Ca2+ transporting 1)
- BCL2A1 (BCL2 related protein A1)
- BCL3 (BCL3 transcription coactivator)
- BGN (biglycan)
- BIK (BCL2 interacting killer)
- BIRC3 (baculoviral IAP repeat containing 3)
- BMP2 (bone morphogenetic protein 2)
- CADM1 (cell adhesion molecule 1)
- CCL2 (C-C motif chemokine ligand 2)
- CCL20 (C-C motif chemokine ligand 20)
- CCL4 (C-C motif chemokine ligand 4)
- CCNG2 (cyclin G2)
- CD55 (CD55 molecule (Cromer blood group))
- CD83 (CD83 molecule)
- CD9 (CD9 molecule)
- CHI3L1 (chitinase 3 like 1)
- CHIC2 (cysteine rich hydrophobic domain 2)
- CHMP2A (charged multivesicular body protein 2A)
- CSF2RB (colony stimulating factor 2 receptor subunit beta)
- CTSS (cathepsin S)
- CXCL1 (C-X-C motif chemokine ligand 1)
- CXCL3 (C-X-C motif chemokine ligand 3)
- CXCL8 (C-X-C motif chemokine ligand 8)
- DCN (decorin)
- DDC (dopa decarboxylase)
- DRAM1 (DNA damage regulated autophagy modulator 1)
- DUSP5 (dual specificity phosphatase 5)
- EFNA1 (ephrin A1)
- EHD1 (EH domain containing 1)
- ETS1 (ETS proto-oncogene 1, transcription factor)
- ETS2 (ETS proto-oncogene 2, transcription factor)
- F2RL1 (F2R like trypsin receptor 1)
- G0S2 (G0/G1 switch 2)
- GABARAPL2 (GABA type A receptor associated protein like 2)
- GCH1 (GTP cyclohydrolase 1)
- GREM1 (gremlin 1, DAN family BMP antagonist)
- GRIA2 (glutamate ionotropic receptor AMPA type subunit 2)
- HBB (hemoglobin subunit beta)
- HBEGF (heparin binding EGF like growth factor)
- HMGA2 (high mobility group AT-hook 2)
- HMOX1 (heme oxygenase 1)
- HSPA6 (heat shock protein family A (Hsp70) member 6)
- ICAM1 (intercellular adhesion molecule 1)
- IER2 (immediate early response 2)
- IER3 (immediate early response 3)
- IER5 (immediate early response 5)
- IGF2BP3 (insulin like growth factor 2 mRNA binding protein 3)
- IGFBP3 (insulin like growth factor binding protein 3)
- IL11 (interleukin 11)
- IL1A (interleukin 1 alpha)
- IL1B (interleukin 1 beta)
- IL32 (interleukin 32)
- IL4R (interleukin 4 receptor)
- IL6 (interleukin 6)
- INHBA (inhibin subunit beta A)
- JUNB (JunB proto-oncogene, AP-1 transcription factor subunit)
- KCNK1 (potassium two pore domain channel subfamily K member 1)
- KLF5 (KLF transcription factor 5)
- LAMB3 (laminin subunit beta 3)
- LAMC2 (laminin subunit gamma 2)
- LIF (LIF interleukin 6 family cytokine)
- LPXN (leupaxin)
- LXN (latexin)
- MAFF (MAF bZIP transcription factor F)
- MAP2K3 (mitogen-activated protein kinase kinase 3)
- MAP7 (microtubule associated protein 7)
- MARCKSL1 (MARCKS like 1)
- MET (MET proto-oncogene, receptor tyrosine kinase)
- MICAL2 (microtubule associated monooxygenase, calponin and LIM domain containing 2)
- MMP1 (matrix metallopeptidase 1)
- MMP10 (matrix metallopeptidase 10)
- MMP3 (matrix metallopeptidase 3)
- MMP9 (matrix metallopeptidase 9)
- MTMR11 (myotubularin related protein 11)
- NAB1 (NGFI-A binding protein 1)
- NFKB1 (nuclear factor kappa B subunit 1)
- NFKB2 (nuclear factor kappa B subunit 2)
- NNMT (nicotinamide N-methyltransferase)
- NR4A3 (nuclear receptor subfamily 4 group A member 3)
- NRCAM (neuronal cell adhesion molecule)
- NRIP1 (nuclear receptor interacting protein 1)
- ODC1 (ornithine decarboxylase 1)
- PDE4B (phosphodiesterase 4B)
- PDGFA (platelet derived growth factor subunit A)
- PDGFRA (platelet derived growth factor receptor alpha)
- PDLIM5 (PDZ and LIM domain 5)
- PELI1 (pellino E3 ubiquitin protein ligase 1)
- PFKFB3 (6-phosphofructo-2-kinase/fructose-2,6-biphosphatase 3)
- PLA2G7 (phospholipase A2 group VII)
- PLAT (plasminogen activator, tissue type)
- PLAU (plasminogen activator, urokinase)
- PLAUR (plasminogen activator, urokinase receptor)
- PNP (purine nucleoside phosphorylase)
- PRSS21 (serine protease 21)
- PTGS1 (prostaglandin-endoperoxide synthase 1)
- PTGS2 (prostaglandin-endoperoxide synthase 2)
- PTP4A1 (protein tyrosine phosphatase 4A1)
- PTPN12 (protein tyrosine phosphatase non-receptor type 12)
- RELB (RELB proto-oncogene, NF-kB subunit)
- RFTN1 (raftlin, lipid raft linker 1)
- RGS2 (regulator of G protein signaling 2)
- RIN2 (Ras and Rab interactor 2)
- RIPK2 (receptor interacting serine/threonine kinase 2)
- RNF19B (ring finger protein 19B)
- SAT1 (spermidine/spermine N1-acetyltransferase 1)
- SDC4 (syndecan 4)
- SELE (selectin E)
- SGK1 (serum/glucocorticoid regulated kinase 1)
- SLC35F2 (solute carrier family 35 member F2)
- SLC39A14 (solute carrier family 39 member 14)
- SLC7A7 (solute carrier family 7 member 7)
- SLCO4A1 (solute carrier organic anion transporter family member 4A1)
- SLPI (secretory leukocyte peptidase inhibitor)
- SOD2 (superoxide dismutase 2)
- SOX9 (SRY-box transcription factor 9)
- SRI (sorcin)
- STC1 (stanniocalcin 1)
- SULF1 (sulfatase 1)
- SWAP70 (switching B cell complex subunit SWAP70)
- TAGLN2 (transgelin 2)
- TCIM (transcriptional and immune response regulator)
- TFPI2 (tissue factor pathway inhibitor 2)
- TM4SF1 (transmembrane 4 L six family member 1)
- TNFAIP1 (TNF alpha induced protein 1)
- TNFAIP2 (TNF alpha induced protein 2)
- TNFAIP3 (TNF alpha induced protein 3)
- TNFAIP6 (TNF alpha induced protein 6)
- TNFRSF11B (TNF receptor superfamily member 11b)
- TNIP1 (TNFAIP3 interacting protein 1)
- TRAF1 (TNF receptor associated factor 1)
- TRIB1 (tribbles pseudokinase 1)
- TXNRD1 (thioredoxin reductase 1)
- VCAM1 (vascular cell adhesion molecule 1)
- VEGFC (vascular endothelial growth factor C)
- VNN1 (vanin 1)
- WIF1 (Wnt inhibitory factor 1)
- WTAP (WT1 associated protein)
- ZC3H12A (zinc finger CCCH-type containing 12A)

Decreased expression (27):
FLRT2 CELF2 OAT PRUNE2 CEACAM1 MTDH CHRDL1 PLAC8 LAMA4 DUOX2 GPC4 SERPINB3 HLTF PLN MAF ERBB3 MBNL2 PEG3 SRPX TWIST1 CEACAM5 LEPR TBC1D16 NID1 PPARG
SERPINF1 RPL37A
